Gene list: Interactome Functionally Cooperate Drive GSE117407 3
Species: Homo sapiens
Database: Enrichr library RNAseq Automatic GEO Signatures Human
Study: GSE117407
Set type: genes differentially expressed between conditions of a GEO RNA-seq study

Up-regulated or higher (250):
ABHD4, AC241377.1, ACAN, ACKR3, ACTA2, ACTG2, ADAM12, ADAMTS5, ADAMTSL1, ADCYAP1, ADM2, AFAP1L2, AHNAK, AHNAK2, AJAP1, ALOX5AP, ANKRD30BP2, ANO2, AOAH, ARHGDIB, ARL4D, ARSD, ATP2B4, ATP6V0A4, ATP9A,
B4GALT1, BCL6, BMP4, C1orf198, C1orf54, C1R, C4A, CA9, CASP1, CAVIN2, CBS, CCDC80, CCN1, CEMIP, CHAC1, CITED2, CMKLR2, COL1A1, COL3A1, COL8A1, CRABP2, CRIM1, CRISPLD2, CTC-493P15.2, CTSB,
CTSF, CXCL12, CYP1B1, CYP26B1, CYP2B7P, CYP4F8, CYTH3, DAB2, DAP, DDIT3, DDIT4, DES, DHRS3, DIRC3, DKK3, DLC1, DNAH10, DSG2, DUSP1, DYSF, EFCAB13, EGR1, EN1, EPAS1, FAM110B,
FAM133A, FBXL7, FBXO36, FGF1, FHL1, FKBP9, FN1, FNBP1, FOS, FUT6, GAB2, GABRE, GDF6, GPC3, GPC4, GPRC5A, GRK3, GTF2IP23, H6PD, HBEGF, HEG1, HNRNPA1P49, HOXC6, HOXD4, HSPA8P4,
HSPB7, IGFBP5, IL17RE, IL18, IL1R1, IL1RAPL2, INAVA, IRF9, IRS1, ITGB4, JCHAIN, JDP2, KCND1, KDM6B, KLF2, KRT18P31, KRT81, LARP6, LASP1, LATS2, LBH, LMCD1, LMOD1, LMOD3, LOXL4,
MAGED2, MAP1A, MAP3K7CL, MAP4, MAPK10, METTL24, MFAP4, MGAM, MMP24, MR1, MTND5P28, MXRA5, MYADM, MYC, MYH3, MYLK, NICN1, NID1, NNMT, NPW, NRCAM, NREP, OLFML2A, PADI2, PARP3,
PCDH11Y, PCDHB15, PCDHB2, PCDHB6, PCDHGB7, PCYT1B, PDLIM1, PGM1, PIEZO2, PKIG, PLAAT4, PLXNA2, POPDC2, PRAF2, PRICKLE1, PTCHD1, PTGES3L-AARSD1, PXDC1, RFLNB, RHCE, RHOB, RIPOR2, RP1-315G1.1, RP1-39G22.4, RP11-1212A22.4,
RP11-173G21.1, RP11-174O3.3, RP11-206L10.8, RP11-228M15.1, RP11-317B17.4, RP11-393I2.2, RP11-435I10.4, RP11-452N17.1, RP11-456N14.6, RP11-618N24.1, RP11-651P23.4, RP11-87C12.2, RP11-903H12.5, RPL39P5, RPS6KA2, RTN1, SCN8A, SDC4, SEPTIN1, SEPTIN4, SERPINB1, SIPA1L1, SLC12A8, SLC16A2, SLC1A4,
SLC25A27, SLC2A10, SLC2A3, SLCO2A1, SLIT3, SMG1P4, SNCAIP, SOD3, SPACA6, SPANXB1, SPARC, SPDYE15, SRARP, STAT2, STING1, STXBP6, SUN3, SYNC, TENM2, TGM2, THBS1, THBS2, THSD4, TIAM2, TIMP2,
TMEM191C, TMPRSS15, TNC, TNS3, TP53INP2, TP53TG3C, TRIM6, TSC22D3, TTLL1, TTLL6, TUBA1A, TUBA1C, TUFT1, UNC13D, VASN, VAV1, VILL, VLDLR, WARS1, WNT3, ZFAND3, ZFP36, ZNF804B, ZNF91, ZSWIM9

Down-regulated or lower (250):
ABCB10, ABCC2, ABCG2, AC010547.9, AC083899.3, AC241585.1, ACOX2, ACTN2, ADAM21, ADAT2, ADGRA3, ADTRP, AFP, AGMO, AIF1L, AL135787.1, AL596220.1, ANKRD20A11P, AR, ARHGEF33, ARK2C, ASPNAT, B3GALT1, B4GALT6, BMP6,
BRCC3P1, C16orf46, C3orf80, C8orf44-SGK3, C9orf153, CA12, CACNB4, CCDC169-SOHLH2, CD83, CDC27P1, CDH12P2, CDHR3, CDRT4, CFAP45, CHST6, CKMT1A, CLCN5, CLMP, CMPK2, CMSS1, CMTM4, CNBP, COL21A1, COL6A6, CSRP2,
CTC-459F4.6, CTSS, CXADRP3, CXCL5, DCAF8L1, DEPTOR, DHRS9, DMKN, DRP2, DTX4, DYRK2, EBF2, EFNA5, EPHB1, EXPH5, FAM81A, FPR1, FRMD3, FTH1P23, GAGE12F, GAGE12G, GEMIN5, GJD2, GLA, GLYATL2,
GNAT3, GNL3LP1, GP2, GPAT3, GPR156, GPR63, GRB14, GRM8, HOXD13, HS6ST2, HSPA4L, HSPA8, HSPA8P15, HSPE1, IFI44L, IGHV3-29, IGHV3-33-2, IGHVIII-38-1, IL12RB2, IL13RA2, ILDR2, INPP5D, INTS10, IPO11, ITGA2,
ITGA6, ITGB6, JAM2, KBTBD11, KCNG3, KCNQ5, KCNT1, KHDRBS3, KRR1P1, KYNU, LANCL3, LDB2, LDHAP2, LDLRAD4, LILRA5, LONRF2, LRRC69, LYRM1, MAGEA1, MAP1LC3B2, MBL1P, MCIDAS, MCM10, MFAP3L, MINAR1,
MRPS17, MSH6, MTURN, MYB, MYH15, MYOT, NALCN, NAV3, NBEAP1, NEB, NEBL, NEDD8-MDP1, NF1P4, NFATC1, NIPAL4, NKAIN1, NKX2-1, NOG, NPTX1, NR5A2, NUDT16L2P, OCLM, OR4K7P, OTULINL, PAPPA,
PAQR5, PCDHB5, PCNA, PCOLCE2, PDE10A, PDE3B, PEDS1-UBE2V1, PERP, PHACTR2P1, PHKA1, PLA2G12AP1, PLP1, PLXNA4, PMCH, PMEPA1, POFUT3, POLR3G, POTEC, POTEH, POTEI, PPFIBP2, PPIHP1, PPIL6, PPP2R2C, PRDM1,
PRKX, PRPS2, PTCHD4, PTPRR, RAB38, RAB39A, RAET1K, RANP1, RAPGEF5, RASGRF2, RASGRP1, RNF152, RP11-1070B7.1, RP11-153I24.5, RP11-157L3.11, RP11-15J10.1, RP11-232D9.2, RP11-385D13.1, RP11-571M6.15, RP11-573M3.3, RP11-597D13.7, RP11-602M11.4, RP3-449O17.1, RP5-862P8.2, RPL21P119,
RPL7L1, RPP30, RPS4XP5, RYR2, SELENOI, SGCZ, SLC12A7, SLC16A9, SLC18A2, SLC18B1, SLC19A2, SLC26A7, SLC27A2, SLC35F2, SLC39A8, SLC6A15, SLC7A2, SMIM2, SNX18P3, SOBP, SORD, SOX2, SP6, SPAG17, SPANXA1,
SPANXA2, SPDYE2, SPMIP3, SRPK1, STEAP1, SULT1E1, TFRC, THBS4, TIMCC, TM4SF18, TMEM178B, TMEM255A, TMEM38B, TMEM97, TP53TG3, TRIM31, TSPAN12, TSPAN8, UBE2Q2P2, ULK4P3, UTP15, VEGFD, XRCC2, ZNF286A, ZNF833P
